Organism: Mus musculus
Source: Enrichr library HDSigDB Mouse 2021
Set type: gene signatures collected for Huntington's disease research
Resource: https://www.hdinhd.org/

Genes (139):
Nol12, Tmem39a, Tsc1, Sec23b, Dclk3, Fitm1, Cds2, Rassf6, Gpc1, Gsn, Thbs2, Atg13, Slc25a22, Dipk1a, Chd2, Fgf21, Fhl1, Entpd7, Jade1, Sult1e1, Pde12, Tcaf1, Dntt, Alas2, Cep68,
Lrrc41, Dcn, Tysnd1, Sgms2, Marf1, Adamts13, Narf, Cnn3, Ace2, Sec22b, Mindy4, Eif2b4, Htt, Pacs1, Fnip1, Rufy3, Pik3r3, Pbxip1, Efemp1, Smim1, Ube2o, Fgd4, Tns3, Appl2, Ngef,
Zap70, Tnfaip8l1, Sar1a, Saa2, Epb41l1, Fen1, Map3k21, Lhpp, Rraga, Bhlha15, Ecm1, Lnpep, Ednra, Tmem51, Txndc12, Ogn, Emp2, Ktn1, Cdk14, St3gal3, Dnajc11, Arhgap6, Rtf2, Sestd1, Med12,
Nup93, Sprn, Arap2, Pomp, Srp19, Setbp1, Klhl24, Bmp5, Pdgfra, Ftsj3, Ubxn4, Adamts7, Qser1, Adamtsl1, Arhgef16, Csad, Snca, Slc4a9, Cdc14b, Tbx20, Prrc1, Rint1, Gpc6, Grhl1, Mtmr11,
Aqp4, Srp68, Rnf152, Noa1, Kti12, Pitx3, Tgfbr3, Adamts2, Sema5b, Themis, Fbln5, Hhip, Tnc, Cbx7, Lama2, Gabra3, Aen, Mindy2, Qrsl1, Thoc5, Klf12, Tnrc6a, Angptl2, Lum, Fgfr2,
Srprb, Rab3d, Bscl2, Fam25a, Galnt11, Cadm1, Ier3ip1, Rrp12, Pam, Rbms3, Sgce, Syvn1, Bysl, Clasp2

Gene set: CAG Length-Dependent Genes In 2 Mon Mouse Liver PMID26900923
Study: PMID:26900923
